CPC006 HCC515 6H-lonidamine-177.6
Homo sapiens, Enrichr library LINCS L1000 Chem Pert

Set type: genes differentially expressed after treatment with a drug or compound
Resource: https://clue.io/

Up-regulated or higher (42):
ADCY2, ADH5, AP2S1, ASRGL1, ATXN10, C2CD5, C5, CCL25, CCT2, CDHR1, CDK5RAP3, CYP2W1, DOCK6, DSCR4, DTL, EIF3M, EMC7, ERLIN1, GJB3, GPC1, GREM2, GRID2, JPT2, KIF5C, KLHDC8A,
MAIP1, MNAT1, P2RY14, PGM5, PHKB, PPARG, PYCR1, RBM15B, SSBP2, TCF12, TNFRSF11B, TRIM13, ZNF132, ZNF329, ZWILCH, ZWINT, ZXDC

Down-regulated or lower (16):
AAK1, AOX1, WASHC3, DNTTIP2, GRIA4, MDN1, PRR15L, NPM1, CHD3, CAPZA2, DVL1, EIF4B, ATXN7L1, HNRNPH2, EED, RGS10
